Organism: Homo sapiens
Source: CM4AI KOLF21J CRISPRi Gene Perturbation Atlas, Harmonizome

Up-regulated genes (249):
TAS2R46, TICAM1, ALPP, GPR150, SIRPB2, CALML6, PRG4, RBM44, SLC38A3, TRIM15, CLRN1, DHH, OR2A25, SBNO1, GPR50, SLC25A30, GTF2A1L, CERKL, ZCCHC12, PKP1, LCN1, KCNRG, DOK2, CHURC1, MCM3AP,
TRAF3IP3, LHX2, PERP, NPIPA7, ERFE, MINDY4B, SYTL4, TEKT5, FOXD4, C2CD3, OR1C1, SRPX2, PAGE4, APOA1, KLK7, DBH, TOPAZ1, CRX, TNFSF18, CHRFAM7A, LMBRD1, IL27, BLK, TBX20, CCDC166,
PTGS1, ATP1A4, OLFM4, ZBTB41, CIDEC, GDPGP1, SLC41A1, OR51B2, POTEI, PLCZ1, RFT1, ZNF763, DIRAS2, EGR1, DIPK1C, LY6G6C, R3HCC1, NPIPA8, SYVN1, TMEM88, CLVS1, B3GALNT1, TPX2, IL12RB1, SAT1,
PXT1, CXCR5, TMC2, ANKS4B, IL16, LGI1, C17orf114, GALNTL5, FOSB, MYCT1, RPS24, DPYSL3, TESPA1, DEPDC4, GOLGA6L7, TAF3, SPATA31H1, NDUFV2, WNT9B, DUSP6, AMIGO3, CKS2, CELA1, DSC1, TRIM24,
FBXO21, KCNT1, FGF7, LRTM2, ABCC11, CFAP157, SIX6, TAPT1, OR52P1, PAPSS1, H3C13, NOTCH2NLR, XAF1, COL17A1, STK3, H1-8, COXFA4L3, SELPLG, ZMYND15, CRIP1, ARPP19, RNASE11, LIX1, VMO1, SPINK13,
RNF113B, SLC32A1, OPRL1, VIRMA, GPN2, TXLNA, FBXO40, ABCG8, CIMAP1B, REST, PRKAR1A, CPSF4L, METAP1D, CRHBP, TNFSF10, STK25, EIF5B, HTRA3, SHISA8, EBP, PTH, RASD1, TRIM73, FABP6, SCP2D1,
LYZL2, CHRNG, FIMP1, UMODL1, PCDHB11, PMCH, LSM8, FZD5, RIPK3, SPNS3, TMPRSS11F, CD79A, ADAMTS18, KIAA0408, RBBP8NL, ALLC, SPACA9, ICAM5, OR6F1, CEBPE, TMEM52B, ATP13A5, TRIM42, GOLGA8R, UNC45B,
TRIM3, SEC14L5, PANK4, OR5A1, GFRAL, MDFIC2, DNASE1L2, ZNF436, DESI2, PRR23A, KCNQ2, H1-6, TAC3, RBM24, DENND10, GLYATL1B, SAG, KCNE4, SCART1, IGDCC4, TSPAN19, SAMD11, WFDC11, MMGT1, ETV7,
COX7B2, GPR61, ANGPTL7, SPDYE6, OR51L1, PNMA5, GPR52, HNF1A, DAP, CFAP61, MS4A12, TBR1, NAPSA, ZNF467, TBX18, ENTPD3, MPP1, PATE2, EIF4A1, LEKR1, BTNL9, ST8SIA6, CAPNS2, CNTNAP4, ZNF224,
GPRC5D, NR5A1, CDH17, AMDHD1, GATA6, DQX1, TIGD3, OR52N5, SI, ADGRG1, COA5, OR52K2, CFHR4, RTL10, ACSM2A, GJC2, EEF1D, RPF2, MSMO1, ABCA4, DMBT1, GDNF, TGM3, MYH1

Silenced gene: IKZF4
